Set: Olanzapine_SW 1271
Species: Homo sapiens
Database: Harmonizome dataset Tahoe Therapeutics Tahoe 100M Perturbation Atlas
Description: Olanzapine perturbation in SW 1271 cell line (Tahoe Therapeutics)
Set type: drug perturbation
Association: gene-drug perturbation associations by differential expression of gene following drug perturbation
Measurement: gene expression by RNA-seq

Increased expression (100):
SMAD3, PALM2AKAP2, CRIM1, MYH9, HSP90AA1, FLNA, PLEC, TGM2, SPTAN1, CEP250, AKAP12, NUMA1, G3BP1, DGKD, AHNAK2, CTNNB1, ABTB2, BCAR3, CPNE1, TOP2A, MKI67, PDE4D, ANLN, HNRNPA1, KMT2D,
AREG, RNASE12, RAD23B, TM9SF4, TIPARP, KIAA0232, SRCAP, SGO2, INPP4A, ACTN4, HSP90AB1, CTNNAL1, PPP2R2C, CENPE, TTI1, HSPA8, PYGB, KIAA1549L, UBAC2, SEPTIN9, TXNRD1, CENPF, DYNC1H1, YAP1, CCNB1,
UBR3, RARS1, BCL9L, CNOT12, NCOR2, FAM193B, CORO1C, LHFPL6, EZH2, SAMD12, SNRNP200, UBE2G1, DNAJC5, ITGA3, TBC1D8, MAP4K3, ZMYND11, PPP1R15A, ZBTB44, DNMT1, NSMCE2, NFE2L1, CSNK1D, HNRNPH1, SLC2A3,
HMMR, ZC3H18, EEF2, RFFL, CKAP5, RANBP9, EHD4, ANKZF1, NPM1, FMNL2, PTPRJ, SPAG5, B4GALT1, TJP1, COQ10B, PER1, TTC21B, TMX1, TEAD1, NR4A3, CKAP2L, HIVEP2, NKD1, PTGES2, WDR1

Decreased expression (100):
- GAPDH (glyceraldehyde-3-phosphate dehydrogenase)
- PTMA (prothymosin alpha)
- IGFBP3 (insulin like growth factor binding protein 3)
- ZC3HAV1 (zinc finger CCCH-type containing, antiviral 1)
- TPT1 (tumor protein, translationally-controlled 1)
- FNDC3B (fibronectin type III domain containing 3B)
- TMSB10 (thymosin beta 10)
- ZBTB20 (zinc finger and BTB domain containing 20)
- HSP90B1 (heat shock protein 90 beta family member 1)
- IMMP2L (inner mitochondrial membrane peptidase subunit 2)
- VIM (vimentin)
- PLOD2 (procollagen-lysine,2-oxoglutarate 5-dioxygenase 2)
- SERPINE2 (serpin family E member 2)
- KCNMA1 (potassium calcium-activated channel subfamily M alpha 1)
- GPC6 (glypican 6)
- AGAP1 (ArfGAP with GTPase domain, ankyrin repeat and PH domain 1)
- HSPA5 (heat shock protein family A (Hsp70) member 5)
- EGR1 (early growth response 1)
- GOLGA4 (golgin A4)
- N4BP2L2 (NEDD4 binding protein 2 like 2)
- RPLP1 (ribosomal protein lateral stalk subunit P1)
- GNAS (GNAS complex locus)
- FTH1 (ferritin heavy chain 1)
- RAD51B (RAD51 paralog B)
- ZNF609 (zinc finger protein 609)
- SMYD3 (SET and MYND domain containing 3)
- UACA (uveal autoantigen with coiled-coil domains and ankyrin repeats)
- IER3 (immediate early response 3)
- PKM (pyruvate kinase M1/2)
- SDC4 (syndecan 4)
- LDHA (lactate dehydrogenase A)
- DST (dystonin)
- RAI14 (retinoic acid induced 14)
- SIPA1L3 (signal induced proliferation associated 1 like 3)
- GBE1 (1,4-alpha-glucan branching enzyme 1)
- UBE2E2 (ubiquitin conjugating enzyme E2 E2)
- ZNF638 (zinc finger protein 638)
- ATM (ATM serine/threonine kinase)
- PHLDB2 (pleckstrin homology like domain family B member 2)
- ANKHD1 (ankyrin repeat and KH domain containing 1)
- IGF2 (insulin like growth factor 2)
- ERC2 (ELKS/RAB6-interacting/CAST family member 2)
- ATG7 (autophagy related 7)
- ASH1L (ASH1 like histone lysine methyltransferase)
- TIMP1 (TIMP metallopeptidase inhibitor 1)
- SEMA4B (semaphorin 4B)
- PCCA (propionyl-CoA carboxylase subunit alpha)
- MAP3K20 (mitogen-activated protein kinase kinase kinase 20)
- BPTF (bromodomain PHD finger transcription factor)
- PRSS23 (serine protease 23)
- ARHGEF28 (Rho guanine nucleotide exchange factor 28)
- HILPDA (hypoxia inducible lipid droplet associated)
- PNISR (PNN interacting serine and arginine rich protein)
- DPYD (dihydropyrimidine dehydrogenase)
- RPL35A (ribosomal protein L35a)
- HMGA2 (high mobility group AT-hook 2)
- SPAG9 (sperm associated antigen 9)
- NT5E (5'-nucleotidase ecto)
- MCTP1 (multiple C2 and transmembrane domain containing 1)
- PRKCA (protein kinase C alpha)
- VMP1 (vacuole membrane protein 1)
- MARCKS (myristoylated alanine rich protein kinase C substrate)
- NCOR1 (nuclear receptor corepressor 1)
- ENO2 (enolase 2)
- AFF4 (ALF transcription elongation factor 4)
- IGF2BP3 (insulin like growth factor 2 mRNA binding protein 3)
- NDRG1 (N-myc downstream regulated 1)
- RSF1 (remodeling and spacing factor 1)
- NGLY1 (N-glycanase 1)
- SQSTM1 (sequestosome 1)
- TAS2R14 (taste 2 receptor member 14)
- BASP1 (brain abundant membrane attached signal protein 1)
- SLC25A37 (solute carrier family 25 member 37)
- OSMR (oncostatin M receptor)
- CNOT2 (CCR4-NOT transcription complex subunit 2)
- SCAPER (S-phase cyclin A associated protein in the ER)
- NUFIP2 (nuclear FMR1 interacting protein 2)
- IL1RAP (interleukin 1 receptor accessory protein)
- IFIT2 (interferon induced protein with tetratricopeptide repeats 2)
- USP34 (ubiquitin specific peptidase 34)
- BRIP1 (BRCA1 interacting DNA helicase 1)
- RPS13 (ribosomal protein S13)
- MARK3 (microtubule affinity regulating kinase 3)
- SRPK2 (SRSF protein kinase 2)
- OASL (2'-5'-oligoadenylate synthetase like)
- LRRC49 (leucine rich repeat containing 49)
- SMAP1 (small ArfGAP 1)
- CANX (calnexin)
- ITGA2 (integrin subunit alpha 2)
- ZMYND8 (zinc finger MYND-type containing 8)
- SH3KBP1 (SH3 domain containing kinase binding protein 1)
- GPHN (gephyrin)
- CHD9 (chromodomain helicase DNA binding protein 9)
- CTNNA1 (catenin alpha 1)
- RABGEF1 (RAB guanine nucleotide exchange factor 1)
- EIF1 (eukaryotic translation initiation factor 1)
- CD44 (CD44 molecule (IN blood group))
- ANKRD12 (ankyrin repeat domain 12)
- PITPNC1 (phosphatidylinositol transfer protein cytoplasmic 1)
- PARD3 (par-3 family cell polarity regulator)
